# Lobaric-Acid

Organism: Homo sapiens
Source: Enrichr library LINCS L1000 Chem Pert Consensus Sigs
Set type: genes differentially expressed after treatment with a drug or compound
Resource: https://maayanlab.cloud/sigcom-lincs/#/Download

Up-regulated or higher (244):
ADIRF TENT5C CTPS1 ADD3 COXFA4L2 KLK7 ACOT7 CCN3 CSTA SMARCC1 ANXA10 S100A2 COL17A1 NOTCH2NLA MSRB1 FXYD5 OLFM1 PALLD TMEM131 PNMA1 TXNDC9 SLC30A1 FST KDM5D LOXL1
TSPYL1 PVALB RHOB NUP54 NELL2 EGLN3 CD40 TMED2 MTCL1 SEL1L3 BGN SYNGR2 CDK17 RPS4Y1 TMEM176B CACNA2D3 KRT14 GOLGA8H NPTX1 TCN1 ADGRG6 GPM6B FECH PLAU PDZK1IP1
GCA PDLIM4 KRT6A KLF6 NME5 NOTCH2 KIAA0930 NDN SACS GALNT6 SPATA7 G0S2 NTRK2 PDZD8 CD44 NTS NR2C1 NEFH TGFBRAP1 GAS6 PRPF4 TBC1D9 HOXC6 FGD6 TRIM22
PRPS2 MELK TMEM45A CST6 ESR1 RUNX3 MMP7 ADAM28 DACH1 MYLK CFH ITPRID2 QPCT CXCL8 LPAR1 VCL COL6A2 NUDT2 MED13L GRSF1 PPM1B RAB40B AHNAK NFE2L3 AEBP1
PYCARD BASP1 CTSZ LRRC17 FLT3 PFKFB3 PSMC3IP TACSTD2 SRPK1 NUP85 RARRES2 C2CD5 TNC PAQR3 TYMP TFF1 PDGFRL TM7SF3 PSMD2 IGF2BP3 FLNA EIF5B TIAM1 NNMT CXCL14
MPHOSPH9 PAEP STK10 G3BP2 PRDX2 INHBA SFRP4 POLR3G SPINT2 GPATCH8 CXCL5 KLF10 BIRC3 KLHL21 NBPF10 CDH6 CYP1B1 STAR EIF1AY CCDC92 SLC43A3 KCNJ16 DUSP3 CAVIN3 TMPRSS3
NPY1R ANXA6 ZBTB20 MFAP3L GALNT14 MDC1 CEP170 QDPR SEMA4C PGAM1 DHRS2 RBP1 PIN1 SYT1 QTGAL PLXNC1 SUV39H1 CALB1 BICD2 ESYT1 LTBP1 CEP83 RFX5 CRABP2 CFB
DTL MGLL DNMT3B GSTM3 STUB1 STOM TMC6 IER3IP1 MLC1 PDZK1 BTK PCP4 TRIM29 P3H2 IGHMBP2 FUT8 ZNF329 SEMA6A KRT17 PKP2 TNFAIP6 TFF3 TPM2 CLTB THY1
EIF4E CELF2 IFITM1 ZNF586 BHLHE41 NR2F1 VAMP1 LY75 HSD11B1 SERPINE2 RAI2 PLAAT4 LAMB3 COL4A5 STX2 CYBA TSPO JPT1 HOXC10 DUSP4 SLC20A1 TGFA IPO13 NR4A2 VCAM1
MATN2 PRKACB IMPACT POLR2I TYMS GNAL RRM2 GOLGA8A EOGT SMYD3 BNC2 VAMP8 FAM216A AOC1 TFAP2A COMP PRKAR2B SLCO4C1 KRT19

Down-regulated or lower (244):
ABCA8, ACSL3, ACTB, ADAM15, ADH1B, AKAP1, AKR1A1, AKR1C2, AKR1C3, ALDH1A1, ALDH6A1, ALPL, AP1S2, ARF3, ATAD2, ATF3, ATP1B1, ATP6V1C1, ATP6V1D, ATP6V1H, AUTS2, B4GALT1, BAALC, BANF1, CALR,
CCNB1IP1, CCR5, CD14, CD200, CD34, CD36, CD52, CD58, CEBPB, CENPB, CES2, CGGBP1, CHAC1, CHI3L1, CHORDC1, CHP1, CIAO2B, CIAO3, CLDN7, CLIC5, CNN3, CNPY3, COPS5, CYP27A1, DAAM1,
DAP, DEFA5, DHRS3, DIPK1A, DKK1, DLC1, DNAJA3, DNTT, DPYD, EFEMP1, EIF2S3, EIF3E, EIF3H, EIF3L, EIF5A, ELF5, ELOVL5, ENPP2, ENSA, EPAS1, EPHX1, EPS8, ERGIC3, ERP44, FGF9,
FHL1, FKBP1A, FN1, FNTA, FOXO1, FTH1, FUCA1, G6PD, GABRE, GABRP, GANAB, GASK1B, GIMAP4, GIMAP5, GIMAP6, GLUD2, GLUL, GMFG, GNA13, GNAS, GNG4, GPR171, GPRC5A, GPX3, GSK3B,
GSN, GSPT1, GSR, GSTA1, HACD1, HNMT, HPGD, HPSE, HSP90AB1, HSPA8, HSPH1, IFRD1, INHBB, IVNS1ABP, JUND, KBTBD2, KCNN2, KCNS3, KLF9, KLHDC3, KRT7, LBH, LGALS3, LMO3, LPL,
LPXN, LRIG1, LRRN3, MAB21L1, MAGEA12, MAGEA3, MAGEA6, MAGOH, MAPK1, ME1, MEX3D, MKNK1, MLPH, MME, MPHOSPH8, MRPL20, MRPS16, MSX1, MTUS1, MYO1B, NDRG2, NDUFB1, NEDD9, NES, NGRN,
NKX2-1, NOP53, NQO1, NRGN, NUTF2, OXTR, PACSIN2, PCK1, PDE8B, PDP1, PFN2, PGD, PID1, PITX1, PKIA, PLD3, PLK1, PLXNA2, PMM2, POR, PPP1R10, PRDX1, PRSS8, PTX3, QRSL1,
RAP2A, REG3A, RGCC, RGL1, RGS4, RGS5, RIN2, RIPOR2, RPS25, RPS6KA3, S100A9, SCARB2, SCGB1A1, SCGB2A1, SCPEP1, SDCBP, SEC11A, SEC13, SFTPA2, SFTPD, SGK1, SLC16A7, SLC19A2, SLC25A1, SLC25A6,
SLC26A2, SLC39A9, SLC6A14, SMARCB1, SNRPB, SNTB1, SOX11, SPARCL1, SPTBN1, SRC, ST3GAL5, STAG3, STAP1, STC2, STK24, STRN4, STXBP2, TGFBR2, TIPRL, TKT, TM2D3, TMC5, TMEM243, TMEM259, TMPRSS2,
TMSB15A, TOX, TOX3, TPST2, TRIM13, TSC22D1, TSPAN7, TTC17, TXNIP, UQCRC2, VASP, VGLL4, VPS51, VPS72, VSIG4, WEE1, YES1, YWHAE, ZNF124
